Set: GSE200214_0_v_2_mrgpra1_mouse
Species: Mus musculus (genes given as human orthologs)
Database: Harmonizome dataset RummaGEO Gene Perturbation Signatures
Description: neutrophils wildtype sp infection streptococcus pneumoniae 6303 mrgpra1+/+ neutrophil vs neutrophils ko sp infection streptococcus pneumoniae 6303 mrgpra1 / neutrophil (RummaGEO, )
Study: GSE200214
Link: https://rummageo.com/term-search?q=GSE200214
Set type: gene perturbation
Association: gene-gene perturbation associations by differential expression of genes across RNA-seq samples from NCBI GEO
Measurement: gene expression by RNA-seq

Increased expression (162):
ACOD1, ADAMTS4, ADAR, AFF1, ALPK1, ANKRD42, AP1AR, ARHGAP26, ARID5A, ART3, ATP11A, B4GALT3, BIRC2, BLTP1, BST2, BTK, CALHM6, CAMK2N2, CASP8, CCDC57, CHMP4B, CMPK2, CMTR1, COXFA4L3, CRTAM,
CSF2RB, CXCL9, CYLD, DAPP1, DAXX, DGAT1, DGKG, DTX3L, DUSP16, ELMOD3, EMD, ERO1A, ETS2, FAM241A, FCGR1A, FHDC1, FOSL2, GPR132, GRIPAP1, HDAC4, HDC, HECTD1, HECTD4, HELZ2, HERC6,
HK1, ICAM1, IFIH1, IFIT2, IGF2BP1, IL10RA, IL12A, IL15RA, IL18BP, IL18RAP, IL1B, IQGAP1, IRF1, IRF7, IRF9, ISG15, ISG20, KAT6A, LARP4B, LGALS12, MAN2A1, MLLT6, MMP13, N4BP1, NABP1,
NAMPT, NANP, NFKB1, NLRC5, NOD2, NOS2, NR4A3, NRG1, NT5C3A, NUP98, OAS3, PARP10, PARP14, PDE4B, PLAC8, PLEK, POLD3, POU4F1, PPP1R12A, PROK2, PSMB8, PSME2, PTK2B, PTPN1, PTPRJ,
QSOX1, RABGEF1, RASGEF1B, RHOH, RIGI, RIPK1, RNASEL, RND1, RNF213, RSAD2, RTP4, S100A9, SAMD4A, SAMHD1, SCGB1A1, SIPA1L1, SLC15A3, SLC16A6, SMCHD1, SOCS1, SOCS2, SOCS3, SORBS1, SP100, SPMIP6,
SPPL2A, STAT1, STAT2, STAT3, STXBP1, SYCP3, TAGAP, TAP1, TAP2, TAPBP, TBK1, TBKBP1, TBXA2R, TIFA, TMEM265, TMEM45A, TNFRSF1A, TOR3A, TRA2A, TRAFD1, TREX1, TRIB1, TRIM25, TRPM2, TXNRD1,
UBA7, UBE2L6, USH1C, VCAM1, WDFY3, WDR90, WHAMM, YDJC, ZC3H7A, ZC3HAV1, ZNFX1, ZUP1

Decreased expression (79):
- BHLHE40 (basic helix-loop-helix family member e40)
- CD24 (CD24 molecule)
- CSTB (cystatin B)
- ZFP36L2 (ZFP36 like 2 zinc finger CCCH-type)
- ADIPOR1 (adiponectin receptor 1)
- ATP6V1C1 (ATPase H+ transporting V1 subunit C1)
- EEF1A1 (eukaryotic translation elongation factor 1 alpha 1)
- RNH1 (ribonuclease/angiogenin inhibitor 1)
- BCL2L11 (BCL2 like 11)
- AK8 (adenylate kinase 8)
- PLP2 (proteolipid protein 2)
- ZDHHC18 (zDHHC palmitoyltransferase 18)
- SLC44A1 (solute carrier family 44 member 1)
- KLF2 (KLF transcription factor 2)
- CALM1 (calmodulin 1)
- LAPTM5 (lysosomal protein transmembrane 5)
- MSRB1 (methionine sulfoxide reductase B1)
- TRAPPC3 (trafficking protein particle complex subunit 3)
- RAC2 (Rac family small GTPase 2)
- CTSB (cathepsin B)
- NFE2 (nuclear factor, erythroid 2)
- RRAGC (Ras related GTP binding C)
- TGFB1 (transforming growth factor beta 1)
- SMU1 (SMU1 DNA replication regulator and spliceosomal factor)
- CTSD (cathepsin D)
- ANXA2 (annexin A2)
- MAP1LC3B (microtubule associated protein 1 light chain 3 beta)
- NUCLEOLIN (nucleolin multifunctional protein)
- PRPF39 (pre-mRNA processing factor 39)
- SIRT1 (sirtuin 1)
- POLDIP3 (DNA polymerase delta interacting protein 3)
- ATP6V0E1 (ATPase H+ transporting V0 subunit e1)
- CARHSP1 (calcium regulated heat stable protein 1)
- ARHGDIB (Rho GDP dissociation inhibitor beta)
- MLYCD (malonyl-CoA decarboxylase)
- RALB (RAS like proto-oncogene B)
- HEXA (hexosaminidase subunit alpha)
- ARPC4 (actin related protein 2/3 complex subunit 4)
- CITED2 (Cbp/p300 interacting transactivator with ED-rich tail 2)
- RAB6A (RAB6A, member RAS oncogene family)
- SUPT4H1 (SPT4 homolog, DSIF elongation factor subunit)
- DDT (D-dopachrome tautomerase)
- SPP1 (secreted phosphoprotein 1)
- EBI3 (Epstein-Barr virus induced 3)
- XBP1 (X-box binding protein 1)
- SFR1 (SWI5 dependent homologous recombination repair protein 1)
- DNPH1 (2'-deoxynucleoside 5'-phosphate N-hydrolase 1)
- GNAI2 (G protein subunit alpha i2)
- GABARAP (GABA type A receptor-associated protein)
- ARPC1B (actin related protein 2/3 complex subunit 1B)
- GRPEL1 (GrpE like 1, mitochondrial)
- ATP1B3 (ATPase Na+/K+ transporting subunit beta 3)
- SEPHS2 (selenophosphate synthetase 2)
- RASSF8 (Ras association domain family member 8)
- CNN2 (calponin 2)
- HNRNPU (heterogeneous nuclear ribonucleoprotein U)
- MRM2 (mitochondrial rRNA methyltransferase 2)
- RGS2 (regulator of G protein signaling 2)
- TALDO1 (transaldolase 1)
- TUBA1C (tubulin alpha 1c)
- VAMP5 (vesicle associated membrane protein 5)
- RHOA (ras homolog family member A)
- SLC31A2 (solute carrier family 31 member 2)
- RAB32 (RAB32, member RAS oncogene family)
- BIN2 (bridging integrator 2)
- ARPC2 (actin related protein 2/3 complex subunit 2)
- RAB15 (RAB15, member RAS oncogene family)
- TSC22D3 (TSC22 domain family member 3)
- CORO1B (coronin 1B)
- GPX4 (glutathione peroxidase 4)
- GAMT (guanidinoacetate N-methyltransferase)
- CD82 (CD82 molecule)
- EIF5 (eukaryotic translation initiation factor 5)
- LGALS3 (galectin 3)
- UROS (uroporphyrinogen III synthase)
- SAXO2 (stabilizer of axonemal microtubules 2)
- RNF146 (ring finger protein 146)
- TPRG1L (tumor protein p63 regulated 1 like)
- SULT1A1 (sulfotransferase family 1A member 1)
